Organism: Rattus norvegicus
Source: Enrichr library DrugMatrix
Set type: genes differentially expressed in rat or human cells and tissues after a compound
Resource: https://ntp.niehs.nih.gov/drugmatrix/

Up-regulated or higher (285):
Abcc2, Abcc3, Abcc4, Acaa1b, Acsl4, Acsm2, Adh1c, Afg3l2, Ak3, Akr1a1, Akr1b15, Akr1d1, Akr7a3, Amfr, Aox1, Ap2m1, Apoc1, Apoe, Atad3a, Atp5f1c, Atp5f1d, Atp5mc2, Atp6ap2, Bcap31, Brd2,
Btf3, Bzw1, C17h6orf62-ps1, C1qbp, C2, Calm3, Cavin3, Ccdc47, Ccdc92, Cd63, Cdv3l1, Ces1c, Cfl1, Cisd3, Clpx, Clu, Cmtr1, Cnn3, Coa5, Comtd1, Creg1, Ctsl, Cyp2e1, Cyp3a18, Dars1,
Dcakd, Ddit4l, Ddx21, Dhrs3, Dstn, Dync1i2, Eef1b2, Eef1g, Eef2, Eif2s1, Eif2s2, Eif3g, Eif3h, Eif5, Emc10, Emc3, Epcam, Ephx1, Etf1, Exosc5, Fam162a, Fbl, Fbxo9, Fbxw5, Fetub,
Fkbp11, Fkbp1a, Ftcd, Furin, G0s2, G6pc1, Gars1, Gbe1, Gc, Gch1, Gclc, Gclm, Gpat4, Gspt1, Gsr, Gsta2, Gstm1, Gsta3, Gstp1, Gstt3, Hectd1, Hmga2, Hmgn1, Hmgn3, Hmox1, Hnrnpk,
Hprt1, Hspb8, Hspe1, Iars1, Ibsp, Immt, Insig2, Ip6k1, Ipo4, Ipo7, Irak1, Isyna1, Kank1, Kcna2, Kti12, L3mbtl2, Larp4b, Lars1, Lgals8, LOC120102456, Marchf6, Me1, Mfge8, Mgst1, Mif,
Mogs, Mrfap1, Mrpl17, Mrps18b, Mrps30, Mst1, Napa, Ncln, Ndufb10, Ndufb7, Ninj1, Nit1, Nme2, Nob1, Nomo1, Nop9, Npepl1, Npm1, Nptxr, Nqo1, Nr0b2, Nsun2, Nudt7, Nupr1, Osbpl9,
Osgin1, P4hb, Pabir1, Pacc1, Paics, Pcbp1, Pdia3, Perp, Pgam1, Pgk1, Pgrmc1, Pklr, Plbd2, Plpp2, Pnpla2, Popdc2, Ppcs, Ppp2cb, Ppp2r1b, Prdx1, Prps1, Psat1, Psma2, Psma4, Psma5,
Psma6, Psmc1, Psmc2, Psmc4, Psmd2, Psmd3, Psmd4, Psmd6, Psme2, Psme4, Ptcd3, Ptgr1, Ptpn11, Pum3, Rab4a, Rab5if, Rab6a, Rack1, Rad23b, Ran, Rbbp7, Rbis, Reep6, Retsat, Rexo2,
RGD1561181, RGD1563521, RGD1564906, Rnf10, Rpl10a, Rpl12, Rpl23, Rpl29, Rpl32, Rpl6, Rps10, Rps11, Rps15, Rps17, Rps19, Rps20, Rps3a, Rps5, Rps6, Rps8, Rpsa, Rsl1d1, Sars1, Sdcbp, Selenbp1,
Serpina3c, Sert1, Shfl, Slc22a1, Slc22a18, Slc3a2, Slc40a1, Slc48a1, Smad5, Smpd1, Snw1, Srm, Srsf5, Srxn1, Ssna1, Stbd1, Sts, Swi5, Tacr1, Taldo1, Tardbp, Tars1, Tbce, Tcp1, Tes,
Tfrc, Tgoln2, Timm8a1, Tmbim6, Tmed9, Tmem147, Tmem150a, Tmem205, Tmem41a, Tnrc6a, Tprg1l, Tpt1, Trim28, Tsku, Tubb4b, Txn1, Ubl3, Ubqln1, Ugdh, Ugp2, UGT1A6, Ugt2b15, Usp14, Usp5, Vdac2,
Vdac3, Wdr83os, Wsb2, Xylb, Yars1, Ybx1, Ybx3, Zc3h15-ps3, Zwint

Down-regulated or lower (315):
Aadac, Abat, Abca8a, Abcb11, Abcc6, Abi1, Acaa2, Acadl, Acadm, Acadvl, Acly, Acox1, Acox2, Acsl1, Acsl3, Acss2, Acta2, Adi1, Adtrp, Agxt2, Ahcy, Akr1c14, Alad, Alas2, Alcam,
Aldh3a2, Amacr, Anapc11, Ang, Anxa1, Apcs, Apoa2, Apoa5, Arf5, Asgr1, Asgr2, Asic3, Aspg, Tat, Atf3, Atp1b1, Atp5mf, Atp5pb, Avpr1a, Azgp1, Baat, Babam2, Bckdhb, Bet1, C18h18orf32,
C1qa, C1qc, C4bpa, C4bpb, C5h1orf210, C9, Ca3, Calm2, Canx, Carhsp1, Ccdc126, Ccl6, Cd302, Cd36, Cdc50a, Cdo1, Cela1, CES5, Cfi, Cisd1, Cmbl, Cmpk1, Comt, Cops9, Cox7b,
Cp, Cpb2, Cpn1, Crot, Csad, Csrp1, Cth, Cxcl12, Cyb5a, Cyp17a1, Cyp1a2, Cyp2c11, Cyp2c22, Cyp2c6, Cyp7a1, Dcxr, Decr1, Dgat2, Dhtkd1, Dio1, Dmgdh, Dnase1l3, Uox, Dpyd, Dpys,
Dram2, Ebp, Echdc2, Echs1, Eci3, Ehhadh, Ethe1, F10, F5, Fabp1, Fabp7, Fads1, Fads2, Fasn, Fbp1, Fcna, Fgb, Flna, Fmc1, Fmo1, Fmo3, Fth1, Gamt, Gchfr, Gck,
Gckr, Gda, Ghdc, Gk, Gldc, Glul, Gnmt, Grhpr, Grpel1, Gucy1b2, Gusb, H1f0, Hacd2, Hacl1, Hadh, Hal, Hao2, Hp, Hsd17b2, Hsd17b6, HSD3B, Hspa8, Htra1, Iah1, Icam1,
Idi1, Igfbp3, Il33, Isca2, Itih3, Itih4, Itm2c, Ivd, Khk, Pnp, Kynu, Ldha, Ldhal1, Lhpp, Lias, Lipc, LOC120101643, Lrp1, Lypla1, Maob, Map2k5, Mat1a, Mbl1, Mcee, Mdh2,
Mfsd2a, Mgat4b, Mlycd, Mpc1, Mrpl28, Mrps24, Mrps5, Msmo1, Mtch2, Mvd, Naxd, Ndufa5, Ndufb11, Ndufb8, Nedd8, Nfe2l2, Nipsnap1, Nit2, Nlgn2, Nme3, Notch2, Npc2, Nr1h4, Nr1i2, Nrep,
Nsdhl, Orm1, Otc, Pah, Papss2, Pccb, Pck1, Pdia4, Pdia5, Pecr, Pemt, Pfkfb1, Pgap6, Pigr, Plaat3, Plac8, Plbd1, Plg, Plpp3, Pmvk, Polg2, Pon1, Ppa1, Prdx4, Prg2,
Prlr, Proc, Prodh1, Prodh2, Prph, Psmb10, Psme1, Pts, Pttg1ip, Pxmp2, Pyroxd2, Rab11a, Rab38, Rarres2, Rbp1, Rcbtb2, Rcl1, Rdh11, RGD1565157, RGD1565889, Rida, Rnase4, Rnls, RT1-Da, S100a4,
S100a9, Sar1b, Sc5d, Scp2, Sdc2, Sdhb, Sdhd, Sds, Selenof, Selenop, Serp1, Serpina10, Serpina11, Serpina3m, Serpina3n, Serpind1, Serping1, Shmt2, Sigmar1, Slc10a1, Slc19a2, Slc22a7, Slc25a20, Slc25a25, Slc2a2,
Slc6a13, Slco1a1, Slco2b1, Snrnp25, Sparc, Spp2, Srd5a1, Srsf11, St3gal6, Stac3, Stat2, Stat3, Sub1, Suclg1, Sult1a1, SULT1C1, Sult1e1, Sult2a1, Tbca, Tln2, Tm4sf4, Tmcc2, Tmem14c, Tmem176a, Tmem256,
Tnfrsf9, Tpsb2, Tsc22d1, Tspan12, Tst, Txnip, Tyrobp, Ube2b, Upb1, Uqcc2, Urah, Vkorc1, Vps29, Vtn, Wfdc2

Gene set: Acetaminophen-972 mg/kg in Corn Oil-Rat-Liver-5d
